Organism: Homo sapiens
Source: Harmonizome dataset Carcinogenome Chemical Perturbation Carcinogenicity Signatures
Set type: small molecule perturbation
Association: gene-small molecule perturbation associations by differential expression of gene following small molecule perturbation
Measurement: gene expression by L1000 assay

Increased expression (4):
MAMLD1, ANO10, INPP4B, LRPAP1

Decreased expression (1):
CXADR

Gene list: CRCGN015_HEPG2_48H:A21
n-[4-(5-nitro-2-furyl)-2-thiazo?lyl]formamide 10.93 um perturbation at 48 h in HEPG2 (Carcinogenome)
